Gene list: Imr32 Neuroblastoma Accompanied Change GSE161759 1
Species: Homo sapiens
Database: Enrichr library RNAseq Automatic GEO Signatures Human
Study: GSE161759
Set type: genes differentially expressed between conditions of a GEO RNA-seq study

Up-regulated or higher (250):
FAT4, CNGA3, PLCXD3, IGF2, ARL15, KCNQ2, ARRDC4, LRRTM2, DLC1, TMOD1, P2RX3, CDKN1C, GABRA3, NEFM, DCLK1, RBFOX1, CLU, UBE2H, FN1, BSCL2, LSAMP, IGFBP5, HSPH1, SPATA13, SCN3A,
NR2F1, NT5E, DUSP16, PRDM8, SFMBT2, ADCYAP1, DNER, CRABP1, NRCAM, ANXA2, CACNA2D2, PCSK1N, TENM2, AMIGO2, SYP, GTF2IP4, VSTM2L, IGSF1, IGSF10, TMEM59L, PKIA, CDH7, RAB31, LEPR, SLC8A1,
PHLDA1, CFHR1, RYR2, MARCHF4, ROBO2, RTN1, TNFRSF19, SYT4, RAP1GAP2, CADM2, TUBB4A, EGLN3, GRIA1, TMEM130, ACSL4, SOX4, TH, PPP2R2B, PAK3, SORL1, ASTN1, RAB3A, ATXN1, SYNE1, PLEKHA6,
GPR179, VAT1L, APLP1, SYNGR3, MCAM, RAB30, HMGCS1, NEBL, FAM222A, DDAH1, CNTN5, SYT11, PPP2R5B, ALCAM, HID1, CELF2, TANC2, DACT2, EGFLAM, NNAT, VAT1, TP53I11, CACNG4, RFTN1, HMGCR,
PI15, ZNF608, NRSN1, TMTC2, CXXC4, JUN, ASIC4, RUFY3, COL6A6, PBX1, CALB1, TMSB4X, GRIA2, CASP3, PRUNE2, TRIM2, SH2D3C, PRPH, RHOB, CNTNAP4, TIMP3, RNF182, DPYSL3, SLITRK4, CALM1,
DTNA, ANK3, CHODL, PEG10, NRXN1, ADAM22, TXNIP, NTRK1, PLXNA2, PKIB, KCTD12, SPOCK2, RAB6B, CLSTN3, STMN4, NTRK2, CRYBG3, NEFL, NWD2, LRRC55, GPR137C, DLK1, AKAP6, OLFM3, MAP7,
STMN2, CNTFR, PAM, FAM131B, BTBD8, GRAMD1B, SHC2, NCAM2, TUBB3, GFRA1, LRATD1, NLRP1, HS3ST5, YWHAH, RAB3C, GRIN1, HSPA12A, ATP2B4, BNC2, CYGB, TMEM255A, MYH15, IRF6, PHTF1, HPCAL4,
RGS8, ARHGEF3, MAPK8IP1, DCC, DSEL, ANTXR2, EPAS1, ANO3, RET, DHCR7, MYL6, PCDH10, DBH, CHRM3, CD44, ARFGEF3, GAP43, EEIG2, GNG3, CASTOR3P, GPR85, SESN3, ABCA12, PAG1, ETV1,
SLC8A3, ST6GALNAC5, CXXC5, MPPED2, RP5-1187M17.10, GNG2, PLPPR5, HTR3A, INSIG1, POU3F2, NCOA7, CAMK2B, PCDH17, CHGB, DUSP8, ATP1B1, GPM6B, TMEM35A, CNTNAP2, ST8SIA4, ANOS1, ZEB2, VCAN, TNR, CLSTN2,
RPRM, CNR1, MDGA1, TMEM196, SYBU, MTUS1, TENM1, ATCAY, TRIB2, B3GAT2, EPHB1, FRY, ANK2, PIK3R1, RGS5, SLC4A8, CADPS, SPOCK3, TMPRSS15, NEGR1, ABR, DIRAS2, HR, MAPT, FOXO6

Down-regulated or lower (250):
NR4A1, HAX1, ATF6, IARS1, COLEC12, PELI2, LONP1, PRMT3, CTH, EPS15, DDR2, ITPR1, TIMM44, FRZB, ATF5, TAF15, TMEM209, XBP1, GRK6, ZNF367, SLC1A4, LAMA1, EYA4, XPOT, SEC63,
DNASE2, MAP7D2, FGF10, MTHFD1L, YARS1, CEBPG, ZDHHC22, PRPF3, SLC7A1, TP53I13, CTNNAL1, PI4K2B, PHGDH, THSD7B, ABCC8, SLC1A5, IGFBP2, FBXO8, KCNG1, DENND11, GRPEL2, ATF3, MFGE8, FGF21, STAC,
ASCL1, TXNDC12, BAZ1A, AKNA, SLC7A11, CALCOCO2, RBL1, DDIT4, VLDLR, TBL1X, SLC39A14, SSR2, CDC42EP3, STC2, FBL, PPP1R15A, UNC5B, CBX2, PSMC3IP, JDP2, DOCK1, NBR2, CBX4, FBLN1, RUNX1T1,
HK2, CEP120, RAD51AP1, CACNA2D1, RSL24D1, ZEB1, EIF2S3, SHMT2, LONRF1, MTHFD2, EXOSC8, GRB10, DLL3, ASNS, EIF3E, PIEZO1, VEGFA, ALG3, TMEM98, EDEM1, TMEM39A, STAT5B, GPT2, ZFP69B, PTPDC1,
SLC7A5, TSC22D3, ADAMTSL1, PCK2, NCR3LG1, ADAMTS20, EIF4EBP1, WRN, MYO19, PDCD7, RMDN3, TMED5, WDR74, ARL4D, CARS1, KLF15, SCLY, SULF2, NIBAN1, TCEA1, ARHGEF2, CDC42EP4, FAN1, HDAC9, ASNSP1,
PMAIP1, TOP1MT, HSPA9, EXOSC5, GARS1, LPAR3, RCOR2, NARS1, FKBP10, SEMA5A, FIGN, ICA1, NOP53, SLC7A3, ADRA2A, IFRD1, SLC43A1, DSE, SEL1L, MARCHF11, BDNF, EML5, TUBE1, CHD7, TMEM267,
KCNH1, CEP131, SLC3A2, ENPP2, CCNB1IP1, CHST2, TNFRSF10B, TARS1, EIF2A, NFE2L2, MAT2A, AARS1, ALDH1L2, WARS1, SLC16A9, RCN1, PYCR1, SLITRK6, SERPINE2, CDON, LRRN3, TSEN15, SARS1, SUMF2, ZFAND1,
ZBED3, MCM5, NEDD4, ADM2, GPCPD1, PDE3A, LRRC8D, NT5DC1, LAMB1, PSPH, HRK, GFRA2, BLTP3A, ZIC2, H4C3, CTDSP1, PLAUR, PSAT1, MARS1, PLCB1, HERPUD1, AFF3, SLC2A1, ZNF503, MAB21L1,
ERN1, RAD21, CEP44, GUF1, ULBP1, ZNF804A, NELL1, CCDC3, COMT, ASS1, RP11-437B10.1, LRBA, CLIC4, CCNE2, CHRM2, CEBPB, SLC48A1, INHBE, DKK1, ALDH2, SESN2, KLHDC7B, EIF2S2, CDC6, INSM2,
PRIM1, AOPEP, CDKN1A, ORC1, SLC6A9, ATF4, CNTRL, DOCK11, OPLAH, CHAC1, BAMBI, TRIM66, QKI, OGT, EIF3D, HLA-A, LARS1, PTAR1, TRIB3, FBXO25, RIMS3, DDIT3, AEN, CBS, PIM1
